LZTS3
Homo sapiens, Harmonizome dataset LINCS L1000 CMAP CRISPR Knockout Consensus Signatures

leucine zipper tumor suppressor family member 3 (NCBI Entrez Gene Database, 9762)

Link: https://ncbi.nlm.nih.gov/gene/9762
Set type: gene perturbation
Association: gene-gene associations by differential expression of gene A following perturbation of gene B
Measurement: gene expression by L1000 assay

Increased expression (249):
EIF1AY, FIS1, KDM5D, RPS4Y1, SLC6A8, RGS5, H1-0, MET, CPE, CD40, ARNT2, DHCR24, AUTS2, CD320, EIF5A, PRDX2, TPM2, IFRD2, NMU, EEF1A2, C1R, INSR, FOXM1, MYBL2, DPYSL3,
AURKB, ALDH2, DHRS3, ARG2, BMP4, OLFM4, HYOU1, BMP2, ZHX2, SLC2A5, VWF, FABP6, GPD1L, FHL1, SCD, TNS1, MSL1, PAFAH1B1, RFC5, SIRT3, MYO5C, CDH3, ZBTB18, MARCHF8, AQP1,
MMP12, TBC1D16, AZGP1, A2M, MMP2, MLF2, PAN2, TRIB3, EIF3B, TMT1A, HHEX, SPARCL1, LIG1, DNAJA3, IGFBP2, SPRR2B, CSGALNACT1, GPX3, SORL1, TARP, MACF1, DUOX2, ACADVL, DDX3Y, LIMCH1,
PLVAP, NBL1, CLCA2, RPS6KA2, FOXE1, TGM2, COPS7A, RARRES2, SPARC, HMBS, SDC1, ACP3, SLC7A5, SMCO4, NAV2, ANOS1, MCM7, WARS1, NUCKS1, HOOK2, GTSE1, MMP3, MEPCE, CDCA3, MAPK13,
SFTPB, NUCB1, SPAG5, USP13, EPHB2, POU2AF1, CXCL9, HSP90B1, EIF2AK2, AHSP, ASPM, SLC35E2B, PILRB, ZNF395, CDK5RAP3, CES1, SPOCK2, PACSIN3, MOCOS, RETREG1, ARID1A, DGKD, ITPR3, MTUS1, TRIP6,
CACNA2D2, RNASEH2A, CD79A, STUB1, MLEC, SPOCK1, TRIM28, NKX2-1, SNRPA, PAFAH1B3, ATP9A, MCM5, ITM2C, CADPS2, SRRT, SLC37A4, FBXO21, COQ8A, RABEP2, IRAK1, VSNL1, ENPP2, DSE, NDC80, AKR1B10,
FLOT2, ESPL1, GABRE, PHB2, KRT18, TENT4A, GNAI2, ARHGEF4, FXYD6, PSMC3, AP2M1, KRT13, SNRNP70, TNNC1, POLE, VPS51, NCAPD3, FASN, MXI1, BIRC5, NKTR, CBS, CSRP2, RAD51AP1, ANXA3,
KIF20A, MCM2, BLNK, HNRNPA3, H1-10, CHN1, UCKL1, NT5DC2, GUSB, CDC42BPB, RAB38, FABP1, ID1, ABLIM1, AARS1, HLA-DPA1, PGD, DSG3, ORC1, TP63, TMPRSS11E, HSPG2, ZNF232, CARM1, LSS,
ACD, SLC7A8, CADM1, SOX11, BCR, USP7, NUCLEOLIN, SLCO4A1, PITX2, RBM38, RYR1, TMEM204, TK1, EPB42, SERPING1, MGAT4B, NCAPH, BMP7, ALB, PTBP1, ZDHHC4, ACKR3, RAD23A, FGFR1, OSBPL10,
DHCR7, VCP, MDFIC, KRT17, MFAP2, PRPF8, SLC4A1, MKI67, TECR, GTF2IRD1, SLC2A4RG, ASF1B, LTB, LTBP2, BGN, EPHB4, ELN, TMPRSS11D, IPO9, MAN2C1, MFN2, C1S, PPP2R3B, PFKM

Decreased expression (250):
SCGB2A1, SSBP2, DKK1, HS2ST1, THBS1, PEG3, SERPINB2, IFI6, SCGB2A2, SMC1A, APOD, CXCL8, SCGB1D2, BAMBI, RGS4, PUDP, IFI27, PROM1, IFIT1, TIMM22, GABRP, ATF3, PITX3, CPM, ITM2A,
KRT23, IFI44L, TGFBR3, NCALD, ACTA2, CRIP1, ISG15, GAS1, RAB9A, ENC1, SLC2A3, DEFB1, DNAJC12, RCAN1, CA12, IER5, EVI2A, DUSP10, TPPP3, KLF10, S100A8, PRKAR2B, SRGN, AMIGO2, CD59,
ANGPT1, SGPP1, GJA1, SNAI2, EMX2, IFI44, TFPI2, S100A9, KRT19, EGR3, IFIT3, FLRT3, PEG10, GADD45A, SLC39A8, NPR3, NRIP3, KRT10, LIMS1, KRT7, UPK1B, MYOF, COQ10B, MMP1, PMAIP1,
ANXA5, AHR, OAT, CTSD, PTP4A1, GALC, PAPSS2, ATP2B1, HDAC9, MX1, TOX3, CXCL3, RPS27L, NT5E, ATP6V1D, CCNA1, PRSS23, NME5, ATP8B4, RCAN2, FABP5, SELENOF, UQCRH, NID2, MICB,
TENT5A, TUBB2A, GLRX, HTRA1, MEIS1, RALA, CLEC2B, F2RL1, SRPX, LAMP5, PCLAF, COG7, CXCL2, AREG, MAFF, LAMTOR3, OLFML3, TCTA, EIF4E2, YRDC, FN1, HOXB2, H2AC25, GMFG, STS,
NAV3, H1-2, P4HA1, KDM6A, CAMK2N1, MX2, ASPA, GOLT1B, ASRGL1, BCL2A1, H2BC5, IL6ST, RDX, PHYH, BASP1, TM4SF1, TXN, NAT1, MIR22HG, NEU1, STXBP2, UGCG, MLPH, LPAR1, GSTM3,
LAMB1, OAS1, SLC1A1, DLK1, TUFT1, FJX1, SERPINH1, ADM, BBOX1, EIF2S3, CLN5, SAT1, ANXA1, GTF2B, PIR, EFHD1, CTBS, ZMAT3, IDS, ABCA8, RP2, RIT1, BCL10, TRAPPC6A, AZIN1,
ADAMTS1, PBLD, MVP, CCNB1IP1, FAR2, CST1, PPP1R15A, EIF1AX, PPM1H, PIP, MGAT2, S100A14, KLF2, MACIR, TUBA1A, HPGD, KRAS, SKAP2, DUSP5, SMYD3, SLPI, ENPP1, GDF15, METRN, DDX21,
SLC27A2, PDP1, CD14, ELF5, MYRF, CD36, MOB4, GATA6, PODXL, STXBP3, PHACTR1, MCL1, CLDN10, ATP5MJ, ABCG1, WASL, NFATC3, PLAT, RGS10, MINDY3, SPINK2, PDHX, RAB8B, SCP2, ANXA4,
DCN, CHST7, IFT25, RFK, DMD, SKP1, WDR7, SLC38A6, OAS2, DUSP2, SNRPG, RRAS, HACD2, IFIT5, SERPINA5, SNHG32, LGALS1, ALDH3B1, DOCK10, TIPARP, FDX1, AP1S2, EFHC2, VAV3, LAMC1
